# PMPCA

Organism: Homo sapiens
Source: Harmonizome dataset CM4AI KOLF21J CRISPRi Gene Perturbation Atlas
Set type: gene perturbation
Association: gene-gene perturbation associations by differential expression of gene A following perturbation of gene B
Measurement: gene expression by RNA-seq

peptidase (mitochondrial processing) alpha.  (NCBI Entrez Gene Database, 23203)

Increased expression (307):
C1orf115, ADAMTS18, ERMAP, PLPPR4, STUM, CAMK1, H1-1, RPGRIP1, NOXA1, SPA17, DUSP5, SMOX, WFDC10B, FANK1, PPP1R1B, DYNC1H1, ZNF888, H2BC10, XDH, GJA4, KLHL14, FOXB1, RSPH9, GALNTL6, TM4SF18,
SACK1G, RAB9B, CAPN13, PCDHA1, VWA5B1, PRB3, TFPT, ADCK5, HHEX, BTN3A3, AHNAK, FER1L5, HMGCLL1, MAMSTR, ARHGDIG, ACOT1, ABCC6, RNPEPL1, STKLD1, FLT3, ERBB4, NYAP1, PPARG, TYRP1, CD209,
MKX, DRP2, STK3, PTGER4, CACNB3, ARRDC2, OXCT2, GCC1, CRIP2, TRIM47, OC90, MYO1H, CPLX1, ARSA, SLC23A3, LNX1, CCDC62, CCDC60, GSTM4, CDKN2D, DCDC2, AIFM3, LRCH4, BMP8B, RPLP0,
SULT1A2, SIRT4, GPR21, GYS2, SLC60A1, GPRASP3, LOC112694756, MRTFA, SPATS1, TMOD1, STAT4, LINGO3, TNFRSF11B, HPS6, LAT, FDXACB1, ALX1, CNNM1, DUSP1, PLAAT5, TMEM121B, MPIG6B, SPMIP9, ADAMTSL4-AS2, RPS21-DT,
SPMIP8, H2BC8, RAMACL, H4C12, H2BC26, H3C4, CPHXL, CHCT1, TAFA1, GARIN1A, SLC61A1, OR2T8, FRG2C, OPLAH, EXOC3L2, C6orf118, C1QTNF6, SH3TC2, REC114, IAPP, RNF212B, CCDC92, PRKCI, HCN2, HCN3,
TMEM234, ATP12A, RBM44, C5, HIVEP3, STX19, LPIN3, TRIM34, NBPF10, ZNF600, ARMC5, DOK6, XKRX, C11orf71, SMTNL2, CCDC40, DLK1, ZNF688, WNT9B, CATSPERG, CSNK2A3, ARMCX6, ALDH1L1, MFSD6L, HS3ST1,
G0S2, ALAS2, MBOAT4, MAP6, DUSP28, PTPN20, KLK7, DACT3, PROK2, FUZ, HSPB8, GREB1L, TSACC, ADIRF, ENDOD1, MECR, TBC1D21, CRYBA4, TRIM21, ZNF671, USP35, MESP2, LIG4, RNF128, FNDC8,
SYNPO, FRAT1, SLC11A1, DOCK10, MRAP, PEBP4, KCTD21, TMEFF2, SPATA45, C22orf42, C2CD4B, LMOD2, TMEM204, MROH8, TM2D2, PAMR1, PTTG1IP, DNAH10, CERS3, CLDN34, TCEANC, CDHR2, TIGD2, KLF5, LHFPL1,
KISS1, RUMY3, FXYD3, HRC, SOST, ADAM11, ATP7B, CHST1, CD37, CD38, ADCY6, ABRA, ESPNL, NAT2, PLA2G7, FGF4, CNTN2, BSPRY, TRIB3, ART5, UPK1B, ARID5B, TAP1, LHX6, VEGFC,
TMEM255A, SYP, NPY, MAP1LC3B2, TMEM87A, NLRP7, ADGRD2, KLHDC8A, GDPD4, TOMM40L, PIK3R5, TRPM6, ZNF750, COL5A3, CLPSL1, COL9A2, CHRM1, CERCAM, SYTL5, OCA2, CFAP126, TMEM81, MMP19, GCHFR, MLYCD,
CASR, PPP1R3E, OR10G3, TTC36, ALLC, PLCD4, TG, RPL37, CNOT3, GORASP2, MAK, GULP1, LMO3, TRO, CREB3, ATXN1L, TMED10, POLA2, RHBDD1, BRAP, BIRC6, CCP110, EMC9, CEP104, GAREM2,
IFT74, ATP6V0A1, RAB6B, NRG3, MFAP3L, MRPS31, PDK3, GPRIN2, TRIM4, LRP12, TAOK1, CIAO1, TAC3, SYNDIG1L, HGF, MED18, RAMAC, IRAK2, ABCD1, CYP7B1, RBM46, THY1, FBXO9, STX8, GDAP1,
CREBRF, PRH1, CPAP, RPS16, GARS1, SRP68, TRAF5

Decreased expression (199):
TADA1, SLC9A6, CAPN2, IQCK, PIMREG, MRPL51, COMMD5, VMA22, AK7, UTP15, SLC35E4, NSMCE3, EGFR, NTF3, BIN3, FLCN, LFNG, PIK3R1, IL7, PRR5L, DMXL2, CLK3, KIAA0408, ACBD5, GAL,
ASMTL, MAP9, ATF2, TGFBRAP1, RAB26, ZNF697, AKT1, GRIN2A, TRIM16, MED7, MADD, LNP1, NLRX1, CUL9, NNAT, CDKN2AIP, ZNF789, PHF2, EAF2, HSD17B7, MED26, CIPC, RBM43, CKMT1A, NDC80,
DHX8, RIOX1, DTX3, SMIM13, TATDN1, HPS5, TYW1B, ZCCHC7, OAZ1, UPF1, LARS2, TIMM9, ZNF749, BAG3, SETD1A, CLDN3, DENND11, TFB1M, ACOXL, C2orf69, DNASE2, MX2, COG7, MKNK2, TAGLN3,
POLD1, EIF3G, CLP1, HSD17B14, ZNF574, STAG1, GARIN1B, NAAA, C1QTNF4, SCARB1, FAM131A, MMD2, IQANK1, RUSF1, CYB5D1, MC1R, CPNE7, ATG2A, CYB5R1, POLR2K, NBPF14, C6orf47, HIP1R, FMO5, CEP85L,
PLAGL1, CCK, ZNF461, ZNF770, TUT1, ERO1B, EML5, FZD4, WNT5A, CNKSR1, CRELD1, SLFN5, PYGO1, APBA3, SHISA4, TIPE1, SLC9B1, SLC9B2, NUP62CL, ME3, ZNHIT2, HYLS1, ZNF311, VPS37D, EFHC2,
DNAH9, TNXB, SPON1, RMDN2, CDKN3, C1GALT1C1, ADCY10, RET, KCNAB2, CCDC80, CCDC33, DNAJA4, ZNF653, CHRNA3, TMEM131, TSNAX, DCAF4, MLST8, FBXO2, SPIN2B, FEZF1, CCKBR, GSS, MEIOC, TP53I3,
DUSP4, NEXMIF, PCNX3, ZNF414, TMPRSS9, TMEM266, CD44, POPDC1, DCAF15, ZNF500, CCT6B, SLC22A17, ACTR8, PPP1R1C, OGFOD2, LASP1NB, NOL4, FAM171A2, SGSH, GPN2, CAMK2N2, SCAF4, PPIP5K1, ZDBF2, PTCD1,
PROCR, MAP2, ANKMY2, DMGDH, EDEM1, FKBP2, PTEN, ZNF57, POLR3F, NTRK3, LOC728743, ZBTB6, ZNF266, TMX4, ENOX2, NOL4L, FOXO1, NFX1, DNAAF11, FZD5, SFMBT1, DCAF13, CNTN1, PROCA1
